# K562 JQ1 10NM 24H

Organism: Homo sapiens
Source: Enrichr library Sciplex Drug Perturbation Signatures 2025
Set type: genes differentially expressed after treatment with a drug or compound
Resource: https://jaspar.elixir.no/

Up-regulated or higher (498):
UHMK1, TMOD3, UBAP2, MAP3K5, QRICH1, GYPE, USP33, URI1, NCAPD2, ATP11A, LMTK2, NSD1, NPEPPS, COQ4, CLEC16A, LRPPRC, ATP1A4, PRPF38B, FHIT, PSMD1, TOP6BL, SPTBN1, MARK2, ENOX2, MARCHF8,
ICE2, HMGB1, CDC27, UBR3, DYNC1I2, EEFSEC, N4BP1, PRMT2, ATP6V0E1, UBA2, TTC28, YRDC, ST3GAL2, DUS2, TAB2, CEP350, RHOBTB3, NVL, ENO1, DNAJC1, DDX1, MAPK1, SORBS1, H2BC8, PKM,
ABHD3, AFF1, CHD8, TNRC18, KLHL20, MYH10, UBA3, H2BC5, ATPSCKMT, LRRFIP1, AFMID, ZNF787, MPHOSPH9, CYTH3, HNRNPC, PLEKHA2, SLC25A42, MRPL1, ARID3A, RPSA, TMEM41A, SRSF11, TPI1, SNAP29, DPEP3,
HOXB3, KMT2C, ASPM, ATAD2, PTK2, LAMP2, TRPS1, VPS72, OGA, N4BP2, HBS1L, MGRN1, RAB11FIP1, UBN2, PPP6R3, MDM2, KANSL3, FANCI, AZIN1, TUBB, MECP2, SENP6, PUM1, RPL23, RPL30,
RPL32, INSIG1, UBAC1, POLDIP3, ARMC8, ZMYND8, EIF4G3, CLU, ZFYVE9, SGMS1, SPC25, PTP4A2, FLNA, CALU, SMAD5, AGAP3, TENT4B, CCNL1, TUBA1B, GATA2, PI4KA, CAVIN2, MRPS35, GNB1, SLC35F5,
RNF24, PUS7, SSU72, QPRT, PCMTD1, MFSD12, ZNF652, DOK7, LSG1, NFATC2, PCNP, TRA2A, LMBR1, RFX2, FARSB, RAB6A, TMCO1, VTI1A, PLD3, GAB2, KTN1, XRCC2, TAOK3, POFUT4, SYAP1,
ATAD5, HBE1, SLC30A9, LUC7L, MGST3, ARID1A, WWOX, GATAD2B, ATP6V1E1, BRIP1, SPAG9, DCUN1D4, MICU2, PIK3C2A, BSG, MFSD8, TSC2, TRPM7, VCP, ZNF445, OSBPL8, ACSM3, EDEM3, TNPO2, ACTG1,
AKAP9, RTN3, FRMD4A, PSPH, STAU2, ADARB1, FYCO1, CREBRF, ATP11B, FAF1, WDR59, GPX2, CEP104, CALN1, NAA35, CNOT1, RPS17, PRP4K, ESYT2, EPS15, ELF4, VPS35, CD99L2, COMMD10, H2AC6,
HS2ST1, PRKRIP1, SSBP2, SMURF2, CHCHD3, LARP4B, NUCB1, CHD4, PHF21A, ARL15, FNBP1, ANAPC10, RAB5A, MAP4K5, ATG5, UBE2R2, CENPH, RPL8, MCCC1, HNRNPA0, AP3M1, CORO1C, P4HA1, MSH3, TBC1D5,
RPRD1A, YWHAZ, CD46, RPL23A, PTGER3, BICRAL, GSK3B, RYBP, RPL14, ARHGAP18, CMTM6, METTL8, CELSR2, ELAPOR2, POTEF, SPATS2, EXPH5, YEATS2, DCAF7, LEMD2, SPIDR, R3HDM2, ANKRD23, SUZ12, RPS6KA5,
RPS16, USP54, MRPL3, NUP210, PTPRJ, BBX, RPS2, H1-2, TNRC6B, HERC2, ADD3, CLPTM1, ARID2, RILPL1, PRR14L, SERP1, DDX17, PCYT2, RNF111, HBG2, AK3, BCL6, ZNF281, RPLP1, DNAJC9,
SESN1, HSDL2, FUS, MKI67, ADAM10, RPS28, MTMR12, CUL1, TTC17, MARCHF5, PFKP, HERC4, GIPR, CKAP5, LUC7L3, CDC42SE2, GEMIN5, TEX2, TPR, DOT1L, PLEC, TXNIP, RPS29, DCP2, DIP2A,
SPC24, NEK1, SCAMP2, OTUD5, CHD9, FAM222B, PSMC2, POLR2H, MALSU1, KRT8, AHI1, MED15, SLC25A32, DSTYK, MBNL1, ARHGAP17, TMEM245, CHD6, ATP6V0A1, TLK1, EXOC6, TMOD1, SFMBT2, ARID1B, HUWE1,
EIF2B3, ZZZ3, EXOC6B, OAZ2, ESYT1, SUPT6H, LDB2, PLS1, GAPDH, EVI5, PLOD1, H1-10, EXT2, STAT5A, TMEM161A, ANKRD27, RIOK3, SMCHD1, PEAK1, YIF1B, DNAH8, PFKFB4, PRKRA, NCKAP1, PRKAR2A,
DENR, MYL12A, TRAPPC9, SUGP2, SNX5, WARS1, ACVR1, TSC22D1, NCOA1, WSB1, HLA-E, SEPTIN6, EXOC4, KSR1, MFGE8, KIAA0319L, CRTC3, ANTXR2, SMG1, RANBP2, SMC1A, GRB2, UFL1, RSRP1, TSHZ2,
FAM20B, WDR62, SENP5, TTBK2, CAPZB, GSTK1, EIF3H, CD81, RBM5, BRIX1, RSBN1, SORCS1, TBCK, BLVRB, HSD17B11, PIH1D1, SPG7, TFB2M, SCN9A, LYPLA1, FASN, MAP7D3, TRAM1, ABCC4, ELF2,
RORA, MFAP1, CLIC1, MOV10, H2BC15, DGKZ, KDM4C, IQGAP1, RBMX, MEF2A, EIF4G2, SUSD1, PSMD12, TRIM33, DIDO1, TNRC6C, MCM3AP, ZXDC, RNF217, NCOA2, SETD3, RAD18, AK1, METAP1D, TMED10,
EIF3K, KCMF1, PFN1, CDC14A, AMN1, E2F3, DNAJB14, LOC112694756, STK38, SRRM1, RAD17, AP2A1, MCAM, TPMT, RPS11, VPS11, RBM15, LIMS1, PPP2R5C, CEP290, FTL, ZNF148, MELK, PRDX1, KMT2A,
KLHDC10, ZER1, KIF18B, UBR5, MARCHF7, ZMYM1, PAAF1, KRT18, CDK19, ZNF106, TUBGCP5, MAN2A1, DHTKD1, RNF10, TOP1, GOLM2, BMP2K, NEK7, PANK3, INTS10, ERC1, GPC5, AFTPH, BAZ2B, SLC12A2,
ZYG11B, PRRC2C, TNRC6A, CREM, AHCYL1, MAP4, TIMM17A, STK24, UPF3B, BCL2L13, UGGT2, BLZF1, KIF13B, GALNT10, ANAPC5, POLK, VWA8, L2HGDH, AGPAT3, TLN1, TAF15, ZRANB3, TCF20

Down-regulated or lower (497):
AARS1, ABHD5, ABL1, ABO, ACBD6, ACER3, ACSL4, ADAM17, ADAMTS14, ADGRE2, ADGRE5, AFDN, AFF4, AFG2A, AGAP1, AGK, AIG1, AKAP11, ALG13, AMBRA1, ANKIB1, ANKRD11, ANKRD12, ANKRD17, ANKRD28,
ANP32B, AP1G1, AREL1, ARHGAP6, ASAP1, ASH1L, ATP13A3, ATP2B4, ATP2C1, ATP6V0A2, ATXN7L1, AVL9, BCR, BLTP1, BLTP2, BRAF, BRCA1, BZW2, CANX, CAPN2, CAPRIN1, CARD11, CARS1, CBFA2T3, CCDC57,
CCDC6, CCDC91, CCNY, CDC42BPA, CDC45, CDC5L, CDCP1, CDIN1, CDK17, CDK6, CDK8, CDYL, CEP170, CERT1, CHST11, CMIP, CMTM4, CNKSR3, CNOT10, CNTNAP2, COA1, COLGALT2, COMT, COP1, COPA,
CORO2A, CPSF7, CRADD, CREBBP, CRY1, CSDE1, CTBP2, CUL5, CUX1, CYB561, CYRIB, DCBLD2, DCP1A, DHX15, DIAPH1, DIAPH3, DLG1, DLGAP5, DLK1, DNAJC11, DNAJC6, DSCAM, DYNC1H1, EEF2, EFCAB14,
EHBP1, EIF2AK3, EIF2S3, EIF3A, EIF4E, EIF4G1, ELOVL6, EMC3, ETFA, EVL, EYA3, F8, FAM120A, FAM13A, FAM171A1, FAM178B, FAM193A, FAU, FBXL13, FBXO17, FBXO28, FDPS, FOSL1, FUBP1, FUT8,
FXN, GAB3, GALNT5, GAN, GATAD1, GBE1, GDA, GFOD1, GFPT1, GMPS, GNAS, GNB1L, GOLGA2, GOLGA3, GOLGB1, GPBP1, GRAP2, GSE1, GTF2F2, HBZ, HDLBP, HEATR1, HECTD1, HECTD4, HIBADH,
HIP1, HM13, HNRNPF, HNRNPK, HOOK3, HPCAL1, HSP90B1, HSPA8, HSPA9, IARS1, IGF2BP3, ILF3, ILRUN, IMMP2L, INTS6, ITGB1BP1, ITPRID2, JMJD1C, KANSL1, KAT6A, KAZN, KDM3B, KHSRP, KIF13A, KLHL22,
KPNA4, KPNB1, LAPTM4B, LAPTM5, LATS1, LCORL, LDLR, LMAN1, LPIN1, LPIN2, LRP12, LRRC8B, LRRFIP2, LTBP1, LTBP4, LYN, MACF1, MAGI3, MAN1A2, MAP2K1, MAP3K20, MAP3K4, MAP4K3, MAPK6, MARK3,
MATR3, MAU2, MBD5, MBOAT7, MDK, MED12, MED13L, MEF2C, MEIS2, METTL15, MICAL2, MLXIP, MMP12, MOB1B, MOB3B, MORF4L2, MRPS18B, MRPS25, MRPS27, MSH2, MYO16, MYO18B, MYO1D, MYO3B, MYO9A,
NAA15, NAA25, NASP, NAV1, NBAS, NCAM2, NCOA6, NEDD4L, NFATC3, NFIA, NIBAN1, NKTR, NLN, NLRP1, NMT1, NMU, NNT, NOL11, NOSTRIN, NR2F2, NR6A1, NSMCE2, NSUN2, NT5C2, NUCB2,
NUDC, NUFIP2, NUMB, NUP205, NUP214, OCIAD1, ORC5, PABPC1, PACS1, PAFAH1B1, PCDH9, PCSK7, PDCD6IP, PDSS2, PDXDC1, PDXK, PDZD8, PHACTR2, PHACTR4, PHF14, PHF19, PHKB, PIBF1, PICALM, PIK3CB,
PIKFYVE, PKN2, PKP4, PLCD1, PLCL1, POLR1A, POLR1B, PPA1, PPARD, PPARGC1B, PPFIA1, PPM1E, PPM1F, PPM1H, PPP1R12A, PPP1R9B, PPP6R2, PRAME, PRKACB, PRKAR1B, PRKCA, PRKCB, PRKCI, PRKCSH, PRKD3,
PRKDC, PROC, PRR16, PRRC2A, PSMA1, PSMD14, PTGES2, PTPN7, PTPRB, PTPRC, PTRH2, QSER1, R3HDM1, RAB28, RAI14, RANBP9, RARS1, RASSF3, RBM12B, RC3H1, RCL1, RERE, RFC2, RFWD3, RFX3,
RHAG, RHOH, RICTOR, RNASE3, RNF157, RNF213, RNGTT, RPL10A, RPL22, RPL29, RPL5, RPLP2, RPN1, RPRD2, RPS12, RPS6, RPS6KB1, RPS7, RPS8, RRAS2, RTN4, RUNX1, SACK1A, SBF2, SBNO1,
SCAF8, SCAI, SCAND3, SCARB1, SCLT1, SCYL1, SDF4, SEC13, SEC24A, SEC31A, SEC61A1, SEMA4B, SF3A3, SF3B3, SFPQ, SIL1, SLC16A1, SLC1A5, SLC20A2, SLC25A15, SLC25A16, SLC25A2, SLC25A21, SLC25A37, SLC30A5,
SLC38A1, SLC39A10, SLC39A14, SLC39A6, SLC6A6, SLC71A2, SLC7A11, SLCO2B1, SMAD3, SMAP1, SMAP2, SMARCC1, SMIM14, SMIM44, SMPD4, SMURF1, SMYD2, SND1, SNX3, SOS1, SOS2, SOX6, SPTA1, SQLE, SRGN,
SRMS, SRPK2, SRSF4, SSR1, SSR3, SSX2IP, ST6GAL1, ST8SIA6, STAT5B, STIL, STMN1, STRIP2, STRN3, STX5, SUB1, SUSD6, SYK, SYMPK, SZRD1, TAF3, TAPBP, TBC1D9B, TBL1X, TBL1XR1, TCF12,
TCOF1, TENM1, TEX15, TFCP2, TFDP1, TFPI, TFR2, TGFB1, THEM4, TIAM2, TMEM116, TMEM135, TMEM164, TMEM209, TMEM38B, TNFAIP8, TNFRSF8, TNKS2, TNPO3, TPM4, TRAP1, TRIM44, TRMU, TSLIG1, TTC7B,
TUBB6, TXNRD2, UBA6, UBE2G2, UBE2H, UBE3C, UBE3D, UBR1, UBTF, ULK4, USP15, USP3, USP34, USP36, UTRN, VARS1, VCL, VEPH1, VEZT, VMP1, VPS36, VRK1, VTA1, WDR26, WRN,
XPO5, XRCC6, YARS1, YTHDF3, YWHAE, YY1AP1, ZBTB11, ZBTB7A, ZC3HAV1, ZCCHC7, ZDHHC14, ZEB2, ZFAND3, ZFPM1, ZFPM2, ZNF124, ZNF407, ZNF609, ZNF638, ZNF644, ZNF804A, ZNF83
